Organism: Homo sapiens
Source: Enrichr library LINCS L1000 Chem Pert
Set type: genes differentially expressed after treatment with a drug or compound
Resource: https://clue.io/

Up-regulated or higher (42):
- ADAP1 (ArfGAP with dual PH domains 1)
- ANKRD26 (ankyrin repeat domain 26)
- APMAP (adipocyte plasma membrane associated protein)
- ATP8A1 (ATPase phospholipid transporting 8A1)
- ATXN2L (ataxin 2 like)
- BAHCC1 (BAH domain and coiled-coil containing 1)
- BTF3P11 (basic transcription factor 3 pseudogene 11)
- CALU (calumenin)
- CLN8 (CLN8 transmembrane ER and ERGIC protein)
- COL1A1 (collagen type I alpha 1 chain)
- DYNC1LI2 (dynein cytoplasmic 1 light intermediate chain 2)
- EDA (ectodysplasin A)
- ESR1 (estrogen receptor 1)
- GNG13 (G protein subunit gamma 13)
- GUF1 (GTP binding elongation factor GUF1)
- HLA-F-AS1 (HLA-F antisense RNA 1)
- HUS1 (HUS1 checkpoint clamp component)
- IGF1R (insulin like growth factor 1 receptor)
- INPP5B (inositol polyphosphate-5-phosphatase B)
- ITCH (itchy E3 ubiquitin protein ligase)
- KRT10 (keratin 10)
- L1CAM (L1 cell adhesion molecule)
- MSX1 (msh homeobox 1)
- NOTCH1 (notch receptor 1)
- NOX4 (NADPH oxidase 4)
- NQO2 (N-ribosyldihydronicotinamide:quinone dehydrogenase 2)
- NR0B2 (nuclear receptor subfamily 0 group B member 2)
- PLK1 (polo like kinase 1)
- POLR1HASP (POLR1H antisense, pseudogene)
- PPFIBP1 (PPFIB scaffold protein 1)
- PPP1R14B (protein phosphatase 1 regulatory inhibitor subunit 14B)
- PTPN12 (protein tyrosine phosphatase non-receptor type 12)
- SLC29A1 (solute carrier family 29 member 1 (Augustine blood group))
- SMC1A (structural maintenance of chromosomes 1A)
- TMEM230 (transmembrane protein 230)
- ZNF839 (zinc finger protein 839)
- ZNF84 (zinc finger protein 84)
- ZNF93 (zinc finger protein 93)
- ZNRF4 (zinc and ring finger 4)
- ZP2 (zona pellucida glycoprotein 2)
- ZRSR2 (zinc finger CCCH-type, RNA binding motif and serine/arginine rich 2)
- ZW10 (zw10 kinetochore protein)

Down-regulated or lower (11):
- C2 (complement C2)
- C2CD2 (C2 calcium dependent domain containing 2)
- FTSJ1 (FtsJ RNA 2'-O-methyltransferase 1)
- BECN1 (beclin 1)
- EVA1B (eva-1 homolog B)
- ANGPT2 (angiopoietin 2)
- BTBD7 (BTB domain containing 7)
- FBXO38 (F-box protein 38)
- FOXK2 (forkhead box K2)
- STX4 (syntaxin 4)
- CADM4 (cell adhesion molecule 4)

Set: CPC003 PC3 24H-pq 401-10.0
